Set: AZD-7648_C-33 A
Species: Homo sapiens
Database: Harmonizome dataset Tahoe Therapeutics Tahoe 100M Perturbation Atlas
Description: AZD-7648 perturbation in C-33 A cell line (Tahoe Therapeutics)
Set type: drug perturbation
Association: gene-drug perturbation associations by differential expression of gene following drug perturbation
Measurement: gene expression by RNA-seq

Increased expression (100):
- ZNF608 (zinc finger protein 608)
- COL5A2 (collagen type V alpha 2 chain)
- DST (dystonin)
- STAT1 (signal transducer and activator of transcription 1)
- HNRNPA2B1 (heterogeneous nuclear ribonucleoprotein A2/B1)
- JMJD1C (jumonji domain containing 1C)
- NR4A3 (nuclear receptor subfamily 4 group A member 3)
- VCL (vinculin)
- HSPA8 (heat shock protein family A (Hsp70) member 8)
- KMT2C (lysine methyltransferase 2C)
- UBR5 (ubiquitin protein ligase E3 component n-recognin 5)
- PDE4D (phosphodiesterase 4D)
- USP9X (ubiquitin specific peptidase 9 X-linked)
- NFIA (nuclear factor I A)
- ADGRG6 (adhesion G protein-coupled receptor G6)
- SMYD3 (SET and MYND domain containing 3)
- RSRC2 (arginine and serine rich coiled-coil 2)
- ATG10 (autophagy related 10)
- ZNF638 (zinc finger protein 638)
- EIF4G2 (eukaryotic translation initiation factor 4 gamma 2)
- OGA (O-GlcNAcase)
- EXT1 (exostosin glycosyltransferase 1)
- ZC3H12B (zinc finger CCCH-type containing 12B)
- AKAP9 (A-kinase anchoring protein 9)
- SIPA1L1 (signal induced proliferation associated 1 like 1)
- BRD2 (bromodomain containing 2)
- SFPQ (splicing factor proline and glutamine rich)
- NR2F1 (nuclear receptor subfamily 2 group F member 1)
- LUC7L3 (LUC7 like 3 pre-mRNA splicing factor)
- BNC2 (basonuclin zinc finger protein 2)
- SPTAN1 (spectrin alpha, non-erythrocytic 1)
- BAZ2B (bromodomain adjacent to zinc finger domain 2B)
- ZNF644 (zinc finger protein 644)
- CCDC88A (coiled-coil and HOOK domain protein 88A)
- SOX5 (SRY-box transcription factor 5)
- PRRC2C (proline rich coiled-coil 2C)
- ARID1B (AT-rich interaction domain 1B)
- SRSF4 (serine and arginine rich splicing factor 4)
- CTNNB1 (catenin beta 1)
- RERE (arginine-glutamic acid dipeptide repeats)
- ZBTB20 (zinc finger and BTB domain containing 20)
- EIF2AK2 (eukaryotic translation initiation factor 2 alpha kinase 2)
- H1-0 (H1.0 linker histone)
- JUN (Jun proto-oncogene, AP-1 transcription factor subunit)
- CUL3 (cullin 3)
- HOMER1 (homer scaffold protein 1)
- PPP6R3 (protein phosphatase 6 regulatory subunit 3)
- ERBB4 (erb-b2 receptor tyrosine kinase 4)
- PNN (pinin, desmosome associated protein)
- ANKS1B (ankyrin repeat and sterile alpha motif domain containing 1B)
- HNRNPH1 (heterogeneous nuclear ribonucleoprotein H1)
- EIF3A (eukaryotic translation initiation factor 3 subunit A)
- MED13 (mediator complex subunit 13)
- HMGB2 (high mobility group box 2)
- NALF1 (NALCN channel auxiliary factor 1)
- CENPE (centromere protein E)
- MBD5 (methyl-CpG binding domain protein 5)
- KIAA1328 (KIAA1328)
- CHD1 (chromodomain helicase DNA binding protein 1)
- HNRNPU (heterogeneous nuclear ribonucleoprotein U)
- ANKRD36 (ankyrin repeat domain 36)
- DSCAM (DS cell adhesion molecule)
- ELF2 (E74 like ETS transcription factor 2)
- SPTBN1 (spectrin beta, non-erythrocytic 1)
- ASPH (aspartate beta-hydroxylase)
- TET2 (tet methylcytosine dioxygenase 2)
- UBR4 (ubiquitin protein ligase E3 component n-recognin 4)
- RIGI (RNA sensor RIG-I)
- SHROOM3 (shroom family member 3)
- HUWE1 (HECT, UBA and WWE domain containing E3 ubiquitin protein ligase 1)
- BRD4 (bromodomain containing 4)
- MAGI3 (membrane associated guanylate kinase, WW and PDZ domain containing 3)
- CABIN1 (calcineurin binding protein 1)
- VMP1 (vacuole membrane protein 1)
- YWHAE (tyrosine 3-monooxygenase/tryptophan 5-monooxygenase activation protein epsilon)
- NKTR (natural killer cell triggering receptor)
- FBXL7 (F-box and leucine rich repeat protein 7)
- CTNND1 (catenin delta 1)
- VPS13B (vacuolar protein sorting 13 homolog B)
- ANKRD36C (ankyrin repeat domain 36C)
- DDX5 (DEAD-box helicase 5)
- SSH2 (slingshot protein phosphatase 2)
- PCNX4 (pecanex 4)
- ERC1 (ELKS/RAB6-interacting/CAST family member 1)
- NPM1 (nucleophosmin 1)
- RALGAPA1 (Ral GTPase activating protein catalytic subunit alpha 1)
- NBEA (neurobeachin)
- PNISR (PNN interacting serine and arginine rich protein)
- TRIP12 (thyroid hormone receptor interactor 12)
- SLC2A3 (solute carrier family 2 member 3)
- TOP2B (DNA topoisomerase II beta)
- HELZ (helicase with zinc finger)
- CELF2 (CUGBP Elav-like family member 2)
- PIK3R3 (phosphoinositide-3-kinase regulatory subunit 3)
- DNAJC1 (DnaJ heat shock protein family (Hsp40) member C1)
- NBEAL1 (neurobeachin like 1)
- SMAD6 (SMAD family member 6)
- TPR (translocated promoter region, nuclear basket protein)
- RBM33 (RNA binding motif protein 33)
- BRWD3 (bromodomain and WD repeat domain containing 3)

Decreased expression (100):
- GAPDH (glyceraldehyde-3-phosphate dehydrogenase)
- CTNNA3 (catenin alpha 3)
- CTNNA2 (catenin alpha 2)
- HSP90B1 (heat shock protein 90 beta family member 1)
- NPAS3 (neuronal PAS domain protein 3)
- TENM3 (teneurin transmembrane protein 3)
- ACTG1 (actin gamma 1)
- SLIT2 (slit guidance ligand 2)
- HMGA1 (high mobility group AT-hook 1)
- RAD51B (RAD51 paralog B)
- RPLP1 (ribosomal protein lateral stalk subunit P1)
- HSPD1 (heat shock protein family D (Hsp60) member 1)
- TMSB10 (thymosin beta 10)
- PABPC1 (poly(A) binding protein cytoplasmic 1)
- IMMP2L (inner mitochondrial membrane peptidase subunit 2)
- VIM (vimentin)
- LRPPRC (leucine rich pentatricopeptide repeat containing)
- RPL12 (ribosomal protein L12)
- TRIO (trio Rho guanine nucleotide exchange factor)
- HSPA5 (heat shock protein family A (Hsp70) member 5)
- BACH2 (BACH transcriptional regulator 2)
- NR5A2 (nuclear receptor subfamily 5 group A member 2)
- SERBP1 (SERPINE1 mRNA binding protein 1)
- GJA1 (gap junction protein alpha 1)
- RPL11 (ribosomal protein L11)
- HSP90AB1 (heat shock protein 90 alpha family class B member 1)
- RPS24 (ribosomal protein S24)
- RPS25 (ribosomal protein S25)
- RPLP2 (ribosomal protein lateral stalk subunit P2)
- RPS13 (ribosomal protein S13)
- PKM (pyruvate kinase M1/2)
- P4HB (prolyl 4-hydroxylase subunit beta)
- RPS23 (ribosomal protein S23)
- RPS5 (ribosomal protein S5)
- PDIA3 (protein disulfide isomerase family A member 3)
- RPL7A (ribosomal protein L7a)
- LDHA (lactate dehydrogenase A)
- RPS11 (ribosomal protein S11)
- MTHFD1L (methylenetetrahydrofolate dehydrogenase (NADP+ dependent) 1 like)
- HMGB1 (high mobility group box 1)
- RPS19 (ribosomal protein S19)
- RPS28 (ribosomal protein S28)
- EEF2 (eukaryotic translation elongation factor 2)
- TPT1 (tumor protein, translationally-controlled 1)
- RPS14 (ribosomal protein S14)
- RPL23 (ribosomal protein L23)
- RPS21 (ribosomal protein S21)
- RPL35A (ribosomal protein L35a)
- PTMA (prothymosin alpha)
- SCD (stearoyl-CoA desaturase)
- ARHGAP32 (Rho GTPase activating protein 32)
- VDAC1 (voltage dependent anion channel 1)
- KPNB1 (karyopherin subunit beta 1)
- ATP9A (ATPase phospholipid transporting 9A)
- RPL9 (ribosomal protein L9)
- RPS8 (ribosomal protein S8)
- TPM4 (tropomyosin 4)
- RPS16 (ribosomal protein S16)
- ZFP64 (ZFP64 zinc finger protein)
- RPL36A (ribosomal protein L36a)
- RPLP0 (ribosomal protein lateral stalk subunit P0)
- GART (phosphoribosylglycinamide formyltransferase, phosphoribosylglycinamide synthetase, phosphoribosylaminoimidazole synthetase)
- PFN1 (profilin 1)
- RPS29 (ribosomal protein S29)
- LMAN1 (lectin, mannose binding 1)
- PRKDC (protein kinase, DNA-activated, catalytic subunit)
- MAP4 (microtubule associated protein 4)
- EMP1 (epithelial membrane protein 1)
- RPL27A (ribosomal protein L27a)
- ZNF207 (zinc finger protein 207)
- RPL31 (ribosomal protein L31)
- RPS15 (ribosomal protein S15)
- RPS10 (ribosomal protein S10)
- TUBA1B (tubulin alpha 1b)
- SOX2 (SRY-box transcription factor 2)
- TRAP1 (TNF receptor associated protein 1)
- RPL17-C18orf32 (RPL17-C18orf32 readthrough)
- SYNE1 (spectrin repeat containing nuclear envelope protein 1)
- RPS12 (ribosomal protein S12)
- ZCCHC7 (zinc finger CCHC-type containing 7)
- RACK1 (receptor for activated C kinase 1)
- S100A9 (S100 calcium binding protein A9)
- RPL28 (ribosomal protein L28)
- KTN1 (kinectin 1)
- HILPDA (hypoxia inducible lipid droplet associated)
- LOC112694756 (uncharaterized LOC112694756)
- UBE2V1 (ubiquitin conjugating enzyme E2 V1)
- FAT1 (FAT atypical cadherin 1)
- CCSER1 (coiled-coil serine rich protein 1)
- CCDC138 (coiled-coil domain containing 138)
- LRRFIP1 (LRR binding FLII interacting protein 1)
- RPL37 (ribosomal protein L37)
- FAU (FAU ubiquitin like and ribosomal protein S30 fusion)
- CADM2 (cell adhesion molecule 2)
- EIF2S3 (eukaryotic translation initiation factor 2 subunit gamma)
- TOM1L2 (target of myb1 like 2 membrane trafficking protein)
- RPL37A (ribosomal protein L37a)
- LIMS1 (LIM zinc finger domain containing 1)
- RSL1D1 (ribosomal L1 domain containing 1)
- RPL8 (ribosomal protein L8)
